Silenced gene: H2BC10
Species: Homo sapiens
Database: CM4AI KOLF21J CRISPRi Gene Perturbation Atlas, Harmonizome

Up-regulated genes (185):
ABI3, ACOT12, ACTR3, ALDH8A1, ALG10B, AMT, APOC4, ARRDC2, B4GALNT1, BMP8B, BTBD16, BTNL9, C13orf46, C1QL2, C22orf42, CATSPER2, CCL25, CD80, CERS3, CFAP184, CFI, CHCHD5, CLCNKA, CLDN16, CLDN9,
CLEC18B, CMPK2, CNTFR, CPLX3, CRHBP, CSNK2A3, CST11, CST4, CTXN2, DCBLD2, DEFB131B, DIO3, DIRAS1, DNAJC22, DONSON, DRICH1, EDN2, EFCAB12, EFCC1, EZHIP, FAM180A, FAM216B, FMNL1, FMO3, FN3KRP,
FOXK1, FYB1, GCK, GIPC1, GLTPD2, GOLGA6C, GP2, GPRC5D, GZMM, HBG2, HES5, HLX, HNF1B, HPGDS, HPX, HTR1B, ICAM5, IL22RA1, IMPG2, IRAG2, ITGAX, ITPKC, JMJD1C, KCNA1, KCNK16,
KISS1, KLHL6, KRT15, LMX1A, LRRIQ3, MAL, MB, MBD3L3, MBOAT4, MEIKIN, MKI67, MPL, MRGPRX3, MS4A7, MTNR1B, MUC6, MYRF, NDUFA10, NFKB2, NOL4, NPAS4, NPIPB9, NSUN7, NYX, ODAD2,
OR10G4, OR14A2, OVOL3, OXLD1, P2RY13, PBOV1, PCDHB1, PDILT, PGR, PHACTR3, PHOX2A, PIGZ, PKN1, PLAAT2, PLXNB1, PNOC, PON1, POTEI, PRKCQ, PRR18, PRSS22, PTK6, QRFP, RDH8, RGS8,
RHAG, RITA1, RNF217, RSPH10B, S100G, SBK3, SELPLG, SEMA4B, SEPTIN12, SERPINE1, SGCG, SHOX2, SLC10A6, SLC35E1, SLC52A1, SLC9A4, SLITRK1, SLN, SMCO1, SMPX, SMYD1, SP2, SPATA31G1, SPCS3, SPINK4,
SPMIP11, SPRYD4, SSH3, SSTR3, ST8SIA1, SYNE3, TARM1, TBX21, TFEC, TINAG, TMEM244, TMEM88, TMPRSS4, TRAM1, TREX2, TRIM15, TRIM77, TWIST1, TYROBP, TYRP1, UBAP2, VSIG10L2, VWA3A, VWC2L, WDR77,
WNT7B, WNT9B, WRAP73, XKR3, XPNPEP2, XRCC1, ZC3H11D, ZNF366, ZNF791, ZNF793
